SRPK1 knockdown 96h HA1E
Homo sapiens, Enrichr library L1000 Kinase and GPCR Perturbations

Set type: genes differentially expressed after knockdown, knockout, mutation or overexpression of the named gene
Resource: https://clue.io/

Up-regulated or higher (300):
P2RY4, HSPA9, LRRC1, ZNF154, AAMP, STX16, RNF5, FCER2, RXFP3, NIPAL2, PDE1A, AP1AR, OR10H3, SETD4, FOXC2, COMMD10, PKDREJ, TNXB, HSPBP1, AKAP13, MYCT1, SLC25A16, REG3A, ATXN7, HDGFL3,
UBA52, ATP2B3, CAND1, KEAP1, FRAT2, NPBWR2, FRYL, SLC2A4, CCL22, CTAGE11P, THRAP3, MCHR1, DHTKD1, FARSA, PHF14, DKKL1, CTNNA1, LOC100131298, TAAR5, CCT8L2, RNF126P1, RPL39, ZNF174, LINC00260, MLNR,
KMT2D, SLC5A6, NXF2, BICRAL, CEBPZ, PTPN21, MYO7A, PHF1, CHKA, ARRB1, APAF1, ACAP1, FCGR3B, ZNF407, GPR137B, HPGDS, ZNF81, POU2F3, FEZF2, FRMD1, KIF25-AS1, CPT2, NXPH4, EIF2AK3, PITPNM3,
CASP6, CACNA1F, CDX2, ZNF835, KIR2DL2, RSRP1, KLHL21, SPTSSA, CLCA4, CD244, GABRA2, TTLL5, FER, BMP3, FZD8, SPATA6, ZNF518A, KRTAP2-4, ATXN3L, FLI1, SULT1B1, RNASE4, ZNF550, DNAI1, SWAP70,
IFNA6, C8G, ETV3, LRP12, METTL1, LOC100128640, DISC1, TRIP11, PCDHB8, METTL8, ACSM1, DDX49, PPRC1, ZNF780B, HECTD4, TAT, TBCD, GPR137, TMF1, KIRREL1, B9D1, MBNL2, CDON, SOS2, ITPKC,
LRRC47, OR2F2, DLGAP1, CASP3, P4HA1, FOXD2, RAP1B, CBX4, RREB1, PPP1R13L, PRPF38B, SAP30L, XYLB, CHAT, ATF6, EMC8, HCN4, NOP16, KAT8, TULP4, PDE3A, TK2, S1PR1, ARHGEF38, BAMBI,
LOC100287483, THRB, PIK3CB, RUNX3, SMAD5-AS1, CD164, SPTBN5, FOXD3, MYO7B, PPP1R7, TOX4, EHD4, ZNF467, NPVF, SFI1, PTTG2, PDCD6, CPLX2, IL10, GEMIN2, CALM1, BZW2, PRKN, NBR2, PMS2P4,
ACOX3, SLC16A10, OMP, LOC100093698, RFC1, PLA2R1, PLCB1, ZDHHC17, MAGEB4, RPS3A, ZNF287, MRS2, WDTC1, BMX, AHSA1, ZNF551, SNAPC5, TRMT5, ZNF236, RAPGEFL1, MSH4, FASTKD4, CR1, PSD4, EIF4G1,
TULP2, DOK2, NPAP1, KCNB2, TRPM1, PDE6G, CD101, ONECUT1, CCRL2, KRT19P2, CHMP1B, SSX5, ANGEL1, HCRTR2, BPNT2, R3HCC1L, SLC2A10, FBXL4, MED18, LY6G6E, RPGRIP1, RAB1A, REPS1, GUCA1B, GRK4,
MGC2889, FAM168B, SLC4A5, LOC100130354, C1orf54, MAP3K11, EPCIP, CLDN14, DDX21, CCL20, HSD17B8, WDR25, SLC7A4, ICAM1, FARS2, PMFBP1, SYNJ2BP, PLA2G10, RPS7, PAPOLB, CHRNA3, STARD8, ZNF200, SYNM, SMAD4,
ZCCHC14, WRNIP1, ANKS1B, BIN3-IT1, CPEB3, VPS53, PRDM10, PGF, KCTD20, NGLY1, MAP4K1, OR2C1, VPS50, RRS1, SCGB1D1, NOL7, FBXL8, MUC7, RAB6A, DHRS7B, NAPG, PPP4R4, RAD21L1, SOCS7, ADRB1,
NOX3, RAPGEF4, NEU3, CDADC1, HERC1, DCHS1, ITSN1, CRYBA4, PPAN, CDK5R1, MED13L, RPLP2, TRMT11, AVPR1A, RCAN3, TIPARP, TMA16, APBB2, RPL35A, FN3KRP, ANGPT2, ALDH3B2, KIAA1549L, H4C7, CAB39

Down-regulated or lower (300):
LBH, USP19, POU4F2, LYPLA2P1, SDHC, FRAS1, COL6A1, ALKBH4, INSL6, ZNF3, HCFC1R1, CLSTN1, AGTPBP1, OXT, DCHS2, GSN-AS1, DYRK1B, FKBP9, NGB, MRPS11, FOSL2, DLG1, HRH4, MS4A5, HSF2BP,
LRRC40, GPATCH3, NSUN5P2, BNIP2, RAD51, ITM2A, TMCO6, CEP72, RABIF, BTBD7, MITF, SERPINB10, FOSL1, NSUN5P1, PCNA, SLC35F6, ANGPTL7, GPD1, GATAD1, ALG12, ZNF576, DNAJC4, CACNA1A, AGRN, LOC100507009,
GSTCD, SPO11, LTBR, KIR3DL1, ALOXE3, USP34, TNFRSF11B, IL5RA, SLC39A2, OR5I1, TSPOAP1, WDR59, TMPRSS2, CCNB1, IGH, AHCYL1, NR2F1, ECT2, TMSB15B, ZDHHC8BP, LRFN4, SGCA, DDHD2, TSN, AMIGO2,
ADGRE3, MAP3K12, SMARCD1, IL5, SLC7A10, NIN, RFPL3, CABP5, AOC1, GRM6, CPSF1, TLE6, CDC25C, MCF2, FBXO28, YIPF1, SALL1, GALNT12, MAP3K9, ABI3BP, CYSLTR2, PCLAF, HOXC13, EXOSC1, ADCY6,
MAGEC3, PAX7, PSMD2, SRD5A1, NOL6, FCN2, NAA16, ZSWIM8, DAAM2, PIN1P1, ZNF358, LOC440792, VEZT, ZNF391, KRTAP5-9, GRTP1, TXNDC9, KANK1, PAPOLG, ACTR10, ATOSB, TYW1, PZP, STAMBPL1, CEP97,
GDNF, UROD, OVGP1, ZNF239, DNAJB12, EHD3, ASIC4, PES1, SUZ12, PPIAL4A, IL2RA, SPTA1, CACNG5, NABP1, NOL4, NASP, SOX5, HTR1E, HMGB3P1, CCND3, ACVR1B, FABP2, TERF2IP, SUPT4H1, SRSF4,
CDH8, SNAI1, TNFSF12, KRT24, BTN2A3P, SEC24C, PIP5K1B, HUNK, SCN10A, ULK4, OR1A1, MKKS, RNPEPL1, POU6F1, ADAM12, PDE6H, REEP2, ALLC, CTAGE1, SLC6A2, KIF23, CCDC33, LUZP1, ZNF132, ZNF613,
NDUFS8, HOXD11, PDS5B, MED20, SAA3P, CACNA1S, ST7L, TGFB1, GFM1, CDC37, KRT37, IL26, CHRD, ANXA2P1, H4C6, HPGD, ATF6B, CCS, C1orf159, AFF2, KCNA5, TRPC7, RFXANK, ATF7IP2, ABCC10,
FAM186A, KNL1, SBF1, IQCE, RASSF7, DNM1, CRYBB2P1, ABCD4, APEH, SPN, TSPAN9, IRS2, NTF3, SMG6, TMEM14B, MALT1, CYLC1, DLGAP4, LIME1, AMPD3, SLTM, CEMP1, SMG5, SIRT7, CNGB3,
CDK3, MAP7, YBX3, TAS2R7, PCBP2, USP49, SCGB2A1, SCN1B, OR2H2, SV2B, PSG1, MIEF1, SCTR, SEMA6C, SH3BP2, ATP6AP2, GPR65, DMC1, CRX, MSX2, KCTD7, NUFIP1, ATP6V0A1, PRPH2, TTBK2,
CBLN1, TTLL3, CYB5B, ADGRF1, DUSP13B, CYP3A43, PSTPIP1, UNC93A, CD24, MISP, CHRM2, JPT2, GDF11, POFUT2, DRD3, WDR18, NACA2, BAD, LMAN2L, DDX4, PHACTR2, ZNF671, COL18A1, NSUN7, TSBP1,
KCNJ15, SNX10, KRT3, JAK3, FDX1, ABCB7, ANKRD34C, PRIM1, CER1, SCN4A, KSR1, ZDHHC18, LILRB1, GLI1, LPAL2, H1-6, GNAT3, SCAND2P, CIC, ZBTB18, KCNIP2, SSTR5, AVEN, FAHD2A, PHF24
